TNIP2
Homo sapiens, CM4AI KOLF21J CRISPRi Gene Perturbation Atlas, Harmonizome

Up-regulated genes (201):
CCDC18, PDCD1LG2, KRT222, HPR, YIPF7, REELD1, PLVAP, OR10A3, CPO, MAS1, SERPINB5, PNMA5, GDI1, PLA2G5, HS3ST6, SKOR1, SLC17A8, TRPM8, ALDOB, TUBB8, TMEM176B, RGPD4, C7orf57, GTPBP10, TFF2,
ATP2B3, LRGUK, TMOD4, SP6, CFAP97D2, RSPO1, DQX1, PPDPFL, ARMH1, GSG1L2, CATIP, FAM9C, SLC36A3, GRIN1, ACVRL1, RASA1, KNG1, LY6K, TLR1, CORO6, SLC9A4, PPARA, HES3, MYO1A, SLC22A9,
ADRA1A, SLC26A1, TRIM63, C4orf17, PGA3, CPLX1, CACNA1S, SNAP91, CTSF, MYOC, PHACTR3, NXPE2, MS4A18, LDB2, TBC1D28, PLSCR5, TRIM74, KRTAP4-7, PRDM13, ANKRD62, ASTL, USP1, FSHR, CNTNAP2, DEFB119,
ZSWIM2, LRG1, SULT2A1, TRAPPC12, AMZ2, AQP1, GNG5B, PSORS1C1, ZBED6, CSAG2, HTR3B, CHRNA10, DNAAF6, OIT3, IL6, SOWAHB, LHX6, INSM1, DCAF6, PRG4, RLBP1, SLC25A34, CD274, MT3, ABCA13,
SLC26A2, LPAR5, TMEM52B, HGD, AVPR1A, KRT80, PRDM8, CX3CR1, ACR, MYOM2, MAGEB2, CENPW, DSG1, WFDC10B, RO60, LMX1A, OR51I2, CLEC17A, PPP3CA, EIF3A, MCIDAS, SPDYE2B, IGFL2, SIRPG, DENND5B,
CYP26B1, P2RX7, TMEM132D, LRRC10B, SMIM11, HTR3C, IZUMO1, CLEC9A, BMP5, LRRN4CL, LRRC74B, MS4A4A, GRXCR2, CCN5, F13B, LRRC74A, ZNF136, C1orf232, PTH1R, ILDR1, PRSS41, SLC7A6OS, DRD1, SPMIP9, SLC22A10,
PDIA2, CD163, SULT1E1, RGS13, FADS6, PRR15, NRN1, FGD2, H3C14, DMRT3, AHCTF1, AQP6, NXPE4, MMP10, SAA1, DET1, RPS19BP1, RASAL3, GYPB, KCNJ15, KLRK1, OTUD4, MYCBPAP, LRRC15, P2RX6,
FREY1, CCNB3, PSG3, RHOD, ASB5, FBXO38, SNTB2, SPNS3, KIAA1755, PGM5, LY96, ISM2, PAX9, NYX, NKX2-2, APLNR, KISS1, TRAF3IP3, C6, XPNPEP1, NONO, TNS4, RSPH10B, NDUFS2, C10orf67,
ACOT12
